Organism: Rattus norvegicus
Source: Enrichr library TG GATES 2020
Set type: genes differentially expressed in rat or human cells and tissues after a compound
Resource: https://toxico.nibiohn.go.jp/english/

Genes (53):
Ubash3a, Mfap3, Mif, Aplp1, Spc24, Acbd3, Bub1, Pbsn, Pclaf, Cidea, Acot4, Evc, Miox, Esco2, Cimap1b, Znrf1, Pbk, Ablim3, Ect2, Top2a, Tstd3, Spc25, Zcchc7, Crot, Cdk1,
Aurkb, LOC102553917, Saxo6, Plaat1, Rad51b, Mid1ip1, Rbm26, Tcf19, Cdkn3, Prc1, Kif20a, Racgap1, Cdkl4, Mlc1, Plin3, Rps6ka5, Epb41, Lox, Kif20b, Hycc2, Hmmr, Ube2t, Pmvk, Nuf2, Depdc1,
Ccnb1, Cdc20, RT1-CE5

Set: 3d DDAVP
